# LJP005 MCF7 3H-HG-5-113-01-10

Organism: Homo sapiens
Source: Enrichr library LINCS L1000 Chem Pert
Set type: genes differentially expressed after treatment with a drug or compound
Resource: https://clue.io/

Up-regulated or higher (72):
- ADD3 (adducin 3)
- AKAP12 (A-kinase anchoring protein 12)
- AKR1C2 (aldo-keto reductase family 1 member C2)
- AKR1C3 (aldo-keto reductase family 1 member C3)
- ANKRD10 (ankyrin repeat domain 10)
- ARHGAP29 (Rho GTPase activating protein 29)
- ARHGEF40 (Rho guanine nucleotide exchange factor 40)
- ARL6IP5 (ARF like GTPase 6 interacting protein 5)
- ASAH1 (N-acylsphingosine amidohydrolase 1)
- ASPH (aspartate beta-hydroxylase)
- CADM1 (cell adhesion molecule 1)
- CALD1 (caldesmon 1)
- CASP2 (caspase 2)
- CCL2 (C-C motif chemokine ligand 2)
- CCL8 (C-C motif chemokine ligand 8)
- CD59 (CD59 molecule (CD59 blood group))
- CLEC2B (C-type lectin domain family 2 member B)
- COQ8A (coenzyme Q8A)
- DBT (dihydrolipoamide branched chain transacylase E2)
- ECI2 (enoyl-CoA delta isomerase 2)
- FAM171A1 (family with sequence similarity 171 member A1)
- FBN2 (fibrillin 2)
- FYN (FYN proto-oncogene, Src family tyrosine kinase)
- GNAI1 (G protein subunit alpha i1)
- GYG2 (glycogenin 2)
- H1-2 (H1.2 linker histone, cluster member)
- IGF2BP2 (insulin like growth factor 2 mRNA binding protein 2)
- IGFBP5 (insulin like growth factor binding protein 5)
- IGFBP7 (insulin like growth factor binding protein 7)
- IGLL1 (immunoglobulin lambda like polypeptide 1)
- ISG15 (ISG15 ubiquitin like modifier)
- ITM2A (integral membrane protein 2A)
- LOC100272216
- LOX (lysyl oxidase)
- LYN (LYN proto-oncogene, Src family tyrosine kinase)
- MAGEA12 (MAGE family member A12)
- MAGEA3 (MAGE family member A3)
- MAGEA6 (MAGE family member A6)
- MAN1A1 (mannosidase alpha class 1A member 1)
- MARCKS (myristoylated alanine rich protein kinase C substrate)
- MAST4 (microtubule associated serine/threonine kinase family member 4)
- MTCL1 (microtubule crosslinking factor 1)
- NOTCH2NLA (notch 2 N-terminal like A)
- NRN1 (neuritin 1)
- PCDH9 (protocadherin 9)
- PCOLCE2 (procollagen C-endopeptidase enhancer 2)
- PDE4DIP (phosphodiesterase 4D interacting protein)
- PEG10 (paternally expressed 10)
- PGF (placental growth factor)
- PIK3R1 (phosphoinositide-3-kinase regulatory subunit 1)
- PLAGL1 (PLAG1 like zinc finger 1)
- PLPP1 (phospholipid phosphatase 1)
- PRAME (PRAME nuclear receptor transcriptional regulator)
- PSD3 (pleckstrin and Sec7 domain containing 3)
- PTX3 (pentraxin 3)
- SELENOP (selenoprotein P)
- SFRP1 (secreted frizzled related protein 1)
- SPP1 (secreted phosphoprotein 1)
- SYNE1 (spectrin repeat containing nuclear envelope protein 1)
- TENT5A (terminal nucleotidyltransferase 5A)
- TFF3 (trefoil factor 3)
- TFPI (tissue factor pathway inhibitor)
- TGFBR3 (transforming growth factor beta receptor 3)
- THBS4 (thrombospondin 4)
- TMT1A (thiol methyltransferase 1A)
- TRH (thyrotropin releasing hormone)
- TUBB2B (tubulin beta 2B class IIb)
- TWIST1 (twist family bHLH transcription factor 1)
- VAT1 (vesicle amine transport 1)
- YTHDF1 (YTH N6-methyladenosine RNA binding protein F1)
- ZBTB20 (zinc finger and BTB domain containing 20)
- ZNF586 (zinc finger protein 586)

Down-regulated or lower (46):
- ACTN1 (actinin alpha 1)
- AOPEP (aminopeptidase O (putative))
- ARID4B (AT-rich interaction domain 4B)
- BID (BH3 interacting domain death agonist)
- CD36 (CD36 molecule (CD36 blood group))
- CD52 (CD52 molecule)
- CHI3L1 (chitinase 3 like 1)
- CHMP4A (charged multivesicular body protein 4A)
- CPA3 (carboxypeptidase A3)
- CTSH (cathepsin H)
- DEGS1 (delta 4-desaturase, sphingolipid 1)
- DNAJA3 (DnaJ heat shock protein family (Hsp40) member A3)
- DUSP3 (dual specificity phosphatase 3)
- EGR1 (early growth response 1)
- FBXO21 (F-box protein 21)
- FOS (Fos proto-oncogene, AP-1 transcription factor subunit)
- GNA15 (G protein subunit alpha 15)
- HAT1 (histone acetyltransferase 1)
- HLA-DQA1 (major histocompatibility complex, class II, DQ alpha 1)
- IFI30 (IFI30 lysosomal thiol reductase)
- INAVA (innate immunity activator)
- ITGB2 (integrin subunit beta 2)
- KLK10 (kallikrein related peptidase 10)
- KLK11 (kallikrein related peptidase 11)
- LCN2 (lipocalin 2)
- MMP7 (matrix metallopeptidase 7)
- MYBL1 (MYB proto-oncogene like 1)
- NRGN (neurogranin)
- PCNA (proliferating cell nuclear antigen)
- PDXK (pyridoxal kinase)
- PDZK1IP1 (PDZK1 interacting protein 1)
- PLK2 (polo like kinase 2)
- PRPF4 (pre-mRNA splicing tri-snRNP complex factor PRPF4)
- PTGDS (prostaglandin D2 synthase)
- S100A8 (S100 calcium binding protein A8)
- SEMA3C (semaphorin 3C)
- SHB (SH2 domain containing adaptor protein B)
- SLC24A3 (solute carrier family 24 member 3)
- SLC37A4 (solute carrier family 37 member 4)
- SOX9 (SRY-box transcription factor 9)
- TACSTD2 (tumor associated calcium signal transducer 2)
- TBP (TATA-box binding protein)
- TGM2 (transglutaminase 2)
- TMEM158 (transmembrane protein 158)
- TPST2 (tyrosylprotein sulfotransferase 2)
- TUBA4A (tubulin alpha 4a)
